# Henoch Schönlein Purpura Nephritis GSE102114 1

Organism: Homo sapiens
Source: Enrichr library RNAseq Automatic GEO Signatures Human
Set type: genes differentially expressed between conditions of a GEO RNA-seq study

Up-regulated or higher (250):
SNX3, CD48, ATP6V1B2, RPS8, PAN3, RPS15A, YWHAE, BTF3, TMSB4X, RPL6, RPS25, LITAF, PKN2, ANXA2, RPS14, LYN, MANBA, EIF2S3, RPS16, LPGAT1, GLIPR1, YWHAQ, WDR74, LAPTM5, TMX4,
ZDHHC20, PCGF5, RPL32, RPL4, NCOA2, POLR2K, HMGB1, RPL30, IPO7, H2AC20, OGFRL1, SLC40A1, B2M, BACH1, PGAM1, RAB11A, RHOT1, CYRIB, RIMBP3C, NAP1L1, RPL35A, RIOK3, LSM2, IQGAP1, H3-3A,
RHEB, ITM2B, CYBB, SHOC2, LEPROTL1, UHMK1, IL13RA1, OST4, SRP9P1, LRRK2, RNF13, TUBA4A, SRGN, RPL23A, ACTR2, MAP3K1, MORC3, PCMTD1, STIL, ACTR3, SERINC1, MMD, ARHGDIB, AIDA, RAP1A,
RBMS1, PTEN, IFNGR2, RAB8B, RPL10, CLTC, ABHD2, SELL, CD55, PTAFR, MNDA, MT-CO1, LBR, MAT2B, TPT1, HLA-DRA, SLC71A1, MT-CO3, QKI, LCP1, RAD21, EIF3L, SMCHD1, H2BC4, YWHAB,
PARP8, MARCHF7, FPR2, CDC42SE2, MBNL3, TLCD4, EIF4G2, RTN3, RPS17, USP32, HIPK3, CPNE3, CD46P1, RPL26, XPO1, DENND4A, UBQLN1, SPARC, CXCR1, TBL1XR1, GABARAP, SDCBP, MTPN, PPM1A, RPL15,
PTPN12, PTP4A2, CD52, CAPZA1, SAT1, RPS23, DUSP6, HIF1A, ACAP2, RHBDD1, TAB2, EIF4EBP2, TAF1D, PFN1, ARL6IP5, SH3GLB1, RPS5, LDHA, PTPN4, DNAJC6, FCHO2, YWHAZ, SOX6, FPR1, PDCD6IP,
TMEM123, RPL24, PUM2, MBOAT2, EIF3H, ERBIN, TASOR, RPSA, MAP1LC3B, LAMP1, KAT2B, MED13, ASAH1, PAIP2, MBNL1, RPS13, SUZ12, EIF2A, NUP58, MSL2, RHOBTB3, TMED10, POLE2, STK17B, H2AC6,
ATP6V1A, NACA, PTBP3, CERS2, PIAS1, CNOT1, MAP3K7CL, LSM14A, WAC, SEC24B, FCER1A, GNA13, CD53, VAMP3, RMND5A, RYBP, TMEM50A, SF3B1, SESN3, CSNK1A1, LAMP2, RAB5B, RPS18, RESF1, MTURN,
MOB1A, NR3C1, PRKAR1A, EPS15, UBE2D2, TET2, TOR1AIP1, ELF1, GBP5, ELOVL5, NUP98, CAP1, CALM1, NEK7, SARAF, USP34, JMJD1C, TMBIM6, GDI2, MME, RPS11, SP1, TXNIP, SUCO, IL7R,
FBXO7, MYL12A, VNN2, RICTOR, HNRNPK, NPAT, MIMS2, UBA52, STOM, ZBTB44, RPL7, NAMPT, RPL23, BTG1, DAZAP2, CMTM6, RPL39, HSPA8, ZNF354B, LNPK, EIF4A2, OSBPL8, CDC42, RANBP9, RPL5

Down-regulated or lower (250):
AACS, ABC13-47488600E17.1, ABCC9, ABCD4, AC069368.3, AC090498.1, ACAP1, ACAP3, ADAMTSL3, ADAMTSL4, AKAP17A, AKAP8L, ANKRD11, ANO9, AP000347.2, APOBR, APOC2, ARFRP1, ARHGAP4, ARHGEF1, ASB3, ASPSCR1, ASTN2, ATP6V0CP1, ATP9B,
ATXN3, BBS5, BCAS4, BEAN1, BICRA, BLOC1S6, BRAT1, BRF1, BRSK2, C15orf40, C4orf36, CACNA1A, CACTIN, CAPN10, CAPN15, CC2D1A, CCDC122, CCDC159, CCDC57, CCDC88B, CCDC88C, CCDC9, CCHCR1, CDK10, CDK5RAP3,
CEP250, CEP295NL, CFAP54, CHFR, CHST12, CLASRP, CLPTM1L, CMSS1, COL6A2, CROCC, CROCCP2, CRYBB2P1, CTB-133G6.1, CTB-50L17.10, CTD-2583A14.10, CTD-3088G3.8, CYP3A5, DDRGK1, DDX54, EHBP1L1, EHMT1, ENGASE, ERICH1, FAM156A, FAM193B,
FAM241A, FBRSL1, FOXK1, FRK, FSIP2, FTO, GABRP, GALNS, GATD1, GFOD3P, GGA1, GIGYF1, GOLGA3, GOLGA6L6, GOLGA8B, GRIPAP1, HIP1R, HIVEP3, HLA-DQA1, HNRNPA1P54, HNRNPUL2-BSCL2, INO80E, INTU, IRF3, KDM2B,
KIAA1328, KLF15, KLHDC4, KLK4, KMT2B, KMT2D, KRI1, L2HGDH, LDLR, LENG8, LILRB1, LINC02210, LTBP3, MAB21L3, MAD1L1, MAP3K10, MAP3K14, MAPK8IP3, MC1R, MEGF6, MEIOC, MEIS2, MIPOL1, MORC4, MPRIP,
MROH1, MTCL2, MUC6, MXRA8, MYBBP1A, MYH11, MYO15B, MYO18A, NCOR2, NDP, NEDD4, NFATC2IP, NLRC3, NOC2L, NOPCHAP1, NSRP1, NUMA1, OBSCN, ODF2L, OPA3, OPHN1, PACS2, PAGR1, PARP10, PBLD,
PCSK7, PELP1, PGM5P2, PHLDB1, PHRF1, PILRB, PLCXD1, PLEC, PLEKHG2, PNKP, POLR2J3, POLRMT, POMK, PPAN, PPP1R12C, PPP1R37, PPP6R2, PRAM1, PRR12, PRRC2B, PRSS3P1, PSTPIP1, PTBP1P, PTPN23, PUS1,
RAB11FIP3, RABEP2, RABL6, RAI1, RANGAP1, RASAL3, RASGRP2, RBM19, REXO1L1P, RILPL1, RIPOR1, RNF168, RP11-1023L17.2, RP11-188C12.2, RP11-192H23.4, RP11-455G16.1, RP11-483E23.2, RP11-536C10.3, RP11-848G14.5, RP11-98J23.1, RPAP2, RRBP1, RTEL1-TNFRSF6B, SAP25, SART1,
SCART1, SCRIB, SDF4, SETD1B, SGSM2, SHISA9, SLC22A20P, SLC25A45, SLC38A10, SLX1A, SMARCA4, SNRNP70, SRCAP, SSTR2, SURF6, SYNE3, SYTL1, TBC1D8B, TCOF1, TECPR1, TMEM182, TMEM212, TMEM45A, TNK2, TNRC18,
TOGARAM2, TRIM11, TRIM41, TRIM56, TRIM63, TSPAN32, TSPOAP1, TTYH1, UBTF, UHRF1, UVSSA, WDPCP, WFDC1, WTIP, XRCC2, ZC3H11D, ZFHX3, ZGPAT, ZNF316, ZNF414, ZNF439, ZNF580, ZNF814, ZSCAN30, ZSWIM9

Study: GSE102114
